Organism: Homo sapiens
Source: Harmonizome dataset LINCS L1000 CMAP CRISPR Knockout Consensus Signatures
Set type: gene perturbation
Association: gene-gene associations by differential expression of gene A following perturbation of gene B
Measurement: gene expression by L1000 assay

Increased expression (250):
HOPX RPS4Y1 GUCY1A1 MBL2 S100A8 SPINK2 MELK PROM1 PCNA PPL SC5D CD200 SLPI S100A9 MAP7 SELENOP CLEC3B IL6R CYB5A LIMCH1 IMPA2 SPON1 GNAS GARS1 RCAN2
KLK5 NFATC3 ASS1 EXPH5 CXADR FAM30A SLC38A1 GAL PDLIM3 SPON2 DHCR24 MFAP5 TACSTD2 PDLIM2 TMSB15A ADH1B PHACTR2 CEP57 THBS2 CHI3L1 FNBP1 ERG LYPLA1 MAN2A1 ATF3
RAB25 RNF130 KCTD12 TSC22D2 SFTPC KLF6 RNASE1 MYO6 PON3 AZGP1 SCNN1A CRK RBM47 SPRY1 CST6 SCGB2A2 TYRP1 EMX2 PDP1 GLS STAP2 CD99 F13A1 TDO2 PCLAF
QPRT COQ8A REEP1 ATP5MG RETREG1 DEFB1 CEACAM6 RAP1GAP2 CTSH DCLK1 CCL18 SRD5A1 RNF38 TCF4 PTP4A3 ADGRF5 ACSL1 PXDN MREG PPP2R5E ADA CITED2 CLDN3 RIPK4 STK26
UBL3 CCL21 LPCAT1 HEBP2 HLX PRSS8 HACD1 PMM2 RYBP NDUFB6 CHI3L2 LRIG1 SLC1A3 AREG ZNF91 SLC46A3 RAB11FIP1 CCL13 CLPX CNOT7 UNC13B RANBP6 KDM5D CCDC6 ZNF165
ADAMTS5 CTSG CRABP2 PLAAT3 IFITM3 PLK2 LAMP2 PUF60 ARHGAP29 PERP ATP8A1 CRIP1 CLTA SNRPB DYNLL1 AK1 SEPTIN10 ZNF281 MFAP4 SMPDL3A YBX3 RUFY2 CCNF TTR SLC1A1
GALNT3 KLK8 CLDN7 FGFR1 PLIN3 RAP2C GPNMB RUFY3 ZNF217 RAB11FIP2 MAPK6 AHR MEF2C CELF2 SERHL2 DPP8 ZNF43 ALOX5AP FABP4 DAAM1 HSD11B1 KRT10 ESRP1 COX7A1 E2F2
DCN FOLR1 ZNF468 IRF8 ETFB MARCO RAB32 SLN RMND5B SEC16A FRS2 JUND DAPK1 MFHAS1 TIMM8B CP LMO2 EPHX1 APBB2 ACSS3 ESRP2 GOLPH3 HAUS3 TPM4 GAS2
ATP7A DDX3Y TMOD1 USP32P2 CD84 SINHCAF NINJ2 KCNS3 MYO5C LAT2 TMEM45A MAP2K1 DSP HLA-A TXNDC9 EHD4 GAMT EPB41L4B ANKRD10 APMAP GUCY1B1 ZNF432 UBE4A SEC24D ITGAL
MCM2 DYNC1LI1 ZBTB35 ABHD3 CLEC2B SCGB1D2 MPC1 ARID4B MAEA MMP2 NFIB AKR1B1 PLXNC1 RDX AMDHD2 LCN2 MYO1D RAB17 ABCA8 DPYSL2 TMEM230 ENPP4 HECA TTC39A TUBB4B

Decreased expression (249):
XIC, KCNJ16, SNAP25, MNAT1, ROBO1, PHLDA1, SERPINA3, ALDH1A1, TBX3, ID1, NTS, MT1X, MEIS2, GJA1, MT1G, SORD, PRAME, LEF1, ADD3, MT1E, AOC1, LRRN3, PRKCA, FCGBP, NELL2,
OLFM4, TCN1, SLC4A4, SLC16A4, SERPINA1, WFDC1, EPHB2, IKBKE, BEX1, MT1H, MYBL1, GALC, DUOX2, MSMB, DNAJC6, BAMBI, MT1HL1, NME4, MT1F, NTRK2, EIF5A, GAD1, NEFH, SRC, MATN2,
CHP1, CAV2, SERPINE2, RGS2, CXCL5, MAGEA3, ID3, MARCKSL1, IFIT1, XK, IGF2BP3, CCK, PPBP, CDC42EP3, LGALS3BP, TM9SF3, TRAPPC3, SERPINA5, NID2, IFIT3, MT2A, NELL1, PNMA8A, ID4, SLC25A13,
PLOD2, XPNPEP1, SLC24A3, NPY1R, NRCAM, ARHGEF40, TESC, H2BC5, IFI6, THBS1, CSRP2, GABRP, KRT5, TM4SF4, SFRP1, HK2, MYO1C, PDGFC, MFAP2, CCN2, LTBP1, GUCY2C, PTPRN2, PIGR, TMEM35A,
PAK1, CAPN6, IGFBP4, CAMK2N1, COCH, TRH, TSPAN8, HS3ST3A1, IFITM1, TP53I3, SRGN, SALL1, ACP3, SLC17A3, PPP1R13B, ISG20, CXCL11, HSPA1A, COL1A2, SCD5, KRT15, SOX9, CD38, KCNK3, RHOBTB1,
CXCL1, MDK, CA9, CYP26B1, COL4A6, NT5E, POU4F1, AXL, CDK14, COL2A1, HEY1, PF4, LXN, PRKAR2B, ALCAM, CALB2, CXCL10, NEBL, NUDT4, KIFAP3, OAS1, RSAD2, NOC3L, WNT5A, IGFBP1,
H2AC6, GBP1, DMD, BIRC3, ADM, KCNJ15, LGALS4, SYT1, MIA, HNRNPH3, ADGRE1, FGFR3, CENPE, S100A11, NRIP3, ANXA1, CST1, ADIRF, CD40, CCL5, TKTL1, F3, MME, CYP1B1, FABP5,
AKAP12, ARID4A, MAGED2, TBXA2R, WARS1, SCUBE2, BTG1, CD96, IARS2, CEP15, AGRN, ANXA13, CHGB, PIK3IP1, ITK, ACSF2, TCIRG1, ADCY1, CNN3, STRA6, TFF3, ZNF804A, SLC26A4, COL11A1, SOD1,
CSF2RB, EDN3, OASL, P3H2, YME1L1, HMGA1, RFNG, RTCA, SMS, PLXNA1, TFF1, PDE4D, SLCO1B3, SLC25A37, OPHN1, SLC22A4, CES3, SLIT1, PWP1, MAT2A, COL4A5, WASHC4, KYNU, CDKN2C, PPP3CA,
TNC, PARM1, FXR1, NLGN1, ARNT2, PDE8B, MMP7, HBD, ALDH5A1, CDH2, FOXE1, STC1, CA10, NRXN1, ITGA6, DPYS, CAV1, KIF18A, TPM2, PMP2, SNCA, SF3A3, MAGEA12, BCAS1

Set: RGS8
regulator of G-protein signaling 8. This gene is a member of the regulator of G protein signaling (RGS) family and encodes a protein with a single RGS domain. Regulator of G protein signaling (RGS) proteins are regulatory and structural components of G protein-coupled receptor complexes. They accelerate transit through the cycle of GTP binding and hydrolysis to GDP, thereby terminating signal transduction, but paradoxically, also accelerate receptor-stimulated activation. [provided by RefSeq, Jul 2008] (NCBI Entrez Gene Database, 85397)
Link: https://ncbi.nlm.nih.gov/gene/85397
